Organism: Homo sapiens
Source: Harmonizome dataset Tahoe Therapeutics Tahoe 100M Perturbation Atlas
Set type: drug perturbation
Association: gene-drug perturbation associations by differential expression of gene following drug perturbation
Measurement: gene expression by RNA-seq

Increased expression (100):
NDRG1 CADM1 TRIO KCNMA1 SPOCK1 MT2A FNDC3B CDH13 NAMPT GBE1 ATP13A3 VEGFA SPARC PABPC1 GOLGA4 UBR5 JARID2 PDE10A RPS8 ZNF292 COL1A1 RPS6 TFG HIVEP2 ANKRD11
NPM1 BNIP3L PTK2 FTH1 QKI MRTFA ERO1A PTMA RUNX1 ZFAND3 KMT2E EGFR UBA6 ESYT2 FMNL2 P4HA1 FGFR1 CXCL8 SETD5 ELL2 PDIA3 RBM39 CAMTA1 RPS12 TSC22D2
PDE8A RPL35A RPL8 RPL11 MAP4 HSPA9 HILPDA KMT2C MTDH ADAM17 USP3 RLF B2M NAV2 BHLHE40 RPS3 S100A9 DYRK1A GFPT1 TRAM1 TTC3 RPS2 IER3 RPL17-C18orf32 HERPUD1
RPL7 KTN1 RBFOX2 BBX MARCHF6 PACSIN2 RAB6A NAP1L1 HIP1 SERPINE2 UGCG RYBP CCNY MATR3 RAB1A ADM PRELID2 TMEM165 SPAG9 RPL28 COL5A1 HSP90B1 NALF1 ZCCHC7 FXR1

Decreased expression (100):
FN1, IGFBP3, SERPINE1, EXT1, LOC112694756, LDHA, WWTR1, GLIS3, COL6A3, HMGA2, ASPH, OSMR, CD44, MBNL1, PSD3, NKAIN3, FBN1, PALLD, PARP14, ZBTB20, TFPI, SEMA5A, LTBP1, VCL, INHBA,
PDLIM5, RIGI, COL1A2, PAPPA, TMSB10, ITGA5, ITGA2, CALD1, NREP, EGR1, F3, VIM, HLA-B, MYH9, TM4SF1, DPYD, APP, ZBTB38, CAVIN1, JAK2, ANXA2, MICAL2, DCBLD2, EBF1, PLEC,
CTSB, FSTL1, SVIL, IFI6, TRPS1, TPM4, CD59, MAP4K4, ITGA3, EDIL3, PIEZO2, ACTG1, LAMC1, SAMD9, NRP1, RFX8, PLOD2, COL4A2, RAD21, KLF6, CNTN5, SLC7A2, DPYSL3, ZC3HAV1, PDE3A,
PRSS23, P4HA2, STK38L, FHL2, SDC2, AHNAK, PKM, AOPEP, ATP2B4, ANKRD28, DUSP6, CCND1, SMAD3, PALM2AKAP2, DDX5, GJA1, SCLT1, COL6A2, TIMP1, VPS13B, NFATC2, HLA-C, ADAMTS12, FRMD4A, TPM1

Gene list: Nimesulide_HS-578T
Nimesulide perturbation in HS-578T cell line (Tahoe Therapeutics)
